CPC014 MCF7 24H-km 00927-10.0
Homo sapiens, Enrichr library LINCS L1000 Chem Pert

Set type: genes differentially expressed after treatment with a drug or compound
Resource: https://clue.io/

Up-regulated or higher (145):
ACAA2, ADAM17, ADAM22, ADAM23, ADCYAP1, ALDH3A2, ANGPTL2, ANP32A, APBA1, APBB2, ARF6, ARHGAP28, ARHGDIA, ARHGEF18, ATP6V0A1, ATP6V0A2, B3GALT4, B9D2, BAP1, BCL7C, BHMT2, C6orf62, CA5BP1, CACNA1D, CALU,
CAPN1, CCDC144A, CCNA1, CCNA2, CCND2, CDKN2A, CEP57, CEP68, CFH, CIB2, CLASP2, CLCN7, CLU, CMPK1, CNPPD1, COL1A1, COPS7B, COPS8, COPZ1, CPNE3, CPNE6, CREBL2, CRH, CS, CTNNA1,
DAPK1, DCTD, DKFZP434A062, DKK3, DPH5, DR1, DSG2, DST, DTL, EI24, ELP4, ENSA, ERBB3, ETV2, FBXO24, FOXG1, FRS2, GALR2, GHR, GSC2, GUCY1B2, HAB1, HMGXB4, HTR3A, HUS1,
IGF1R, IGHA1, ITGA4, KAT8, KATNA1, KCNA3, KCNF1, KRAS, KRT31, KRT5, L1CAM, LHCGR, LIMCH1, LINC00115, LMX1B, LPAL2, MAP2K2, MEIS3P1, MFF, MIA2, MT1G, MTMR7, MXI1, NAXD, NBR1,
NCR3, NFIB, NOP14-AS1, NOTCH1, NOX4, NOX5, NPEPL1, NPM1, NR0B1, NR2F6, NRG1, PATJ, PBX1, PGM1, PID1, PIGF, PKP3, PLPBP, PLS1, PMEPA1, PMVK, PNP, PPP1R3D, PPP2R5D, PPP6R1,
PRPF18, PTGES, PTK2B, RAB3GAP2, RAB5A, RAP2A, RASA1, REEP4, RIPOR1, RPA1, SERPINA6, SLC17A7, SMC1A, SPP1, TAF1A, VAMP2, WWC2, ZNF329, ZWINT, ZXDB

Down-regulated or lower (115):
AASDHPPT, ACTR5, ADCY1, ADD3, ADGRB1, AGK, AKAP13, ALDOA, ALDOC, ARAP2, ARHGAP25, ARHGAP35, ARRB2, ASAH1, ASF1A, ASMT, ATG2B, ATP2A3, ATP2C1, ATP6V1D, ATXN7L1, B3GALT1, B3GNT1, BABAM2, BAHD1,
BCKDK, BCL10, BCLAF1, BCR, BLCAP, BLK, CABIN1, CALML3, CAPNS1, CAPRIN1, CAPZB, CCDC81, CCDC93, CCHCR1, CCNH, CD3G, CD4, CD7, CDC14A, CDT1, CEP83, CHD3, CLCA1, CNOT3, COA1,
COL19A1, COPB2, CROCC, CRYZ, CSGALNACT2, CTNND1, CXCL2, CYP1A1, DAXX, DBP, DEGS1, DHTKD1, DIMT1, DOK2, DSP, DUSP10, DVL2, EBP, EFCAB14, ELK4, FAM13A, FBLN2, FBXO11, FERMT2, FGFR2,
FN1, FUBP1, GABRR2, GLOD4, GPR161, GPR65, HCG4, HLA-DMA, HLA-DRA, HMG20B, HNRNPDL, HOOK1, JADE2, KNG1, LINC01565, MACF1, MNAT1, MYL9, NALF2, NOP14-AS1, NOSIP, NPAS2, NUSAP1, PHGDH, POLD4,
POP4, PUM2, RAC2, RFX5, SHB, SLC25A46, SMNDC1, STAT5B, TCERG1, TMCO1, TOP2A, TRAPPC6A, TSPAN3, URI1, USP14
